Organism: Mus musculus
Source: Enrichr library RNAseq Automatic GEO Signatures Mouse
Set type: genes differentially expressed between conditions of a GEO RNA-seq study

Up-regulated or higher (250):
Rps6ka1 Dapk1 Klf3 Arhgap18 Sec14l5 Tnfrsf12a Azin2 Ccnd1 Gm10053 Klf4 Ifitm3 Mapkapk3 Lgals1 Trim16 St3gal1 Mtus1 Btg3 Dcxr Lrrc28 Sertm1 Fosl2 Fzd1 Icam1 Mtmr12 Nav2
Timm8a1 Pdxk Tmem38a Adm Kcnf1 Kcnc1 Hbegf Pierce1 Lamb1 Chrm3 Zbtb7c Tmod1 Lpin3 Loxl2 Vegfc Cdh26 Tap1 Shpk Zcchc12 Rnf169 Gcnt4 Tead1 Prr5l Sting1 Hsp90aa1
Eeig2 Kitl Ppargc1a Neurl1a Lrrc49 Fcgbpl1 Stc1 Myof Rnd3 Gpr75 Slc37a2 Camkk2 Cdkn1a Nptx1 Pten mt-Co2 Galnt18 Perp Rassf3 Golph3 Slc19a2 Evc2 Cd44 Adam12 Ets2
Ppp2r2c Cald1 Ptk2b Ank3 Crem Npas2 Uaca Gja1 Pkd1 Creb3l1 Tubb6 Whrn Arhgap20 Aldh1a3 Prmt2ip Nr5a2 Adgra1 Pde3a Osbpl6 Kcnip1 Col18a1 Gdf15 Nfe2l2 Tmtc3 Eda2r
Cgref1 Scml4 1500009L16Rik Rgl1 Lamc1 Ccser2 Tor4a Oxr1 Raet1e Lmna Arfgef2 Sdc4 Pex5l Elk3 Crim1 Mab21l3 Nt5dc3 Slc41a2 Spp1 Trp53i11 Mdm2 Nr1d1 Celf5 Kank2 Espn
Per1 Epha2 Lratd2 Mertk Adamts8 N4bp1 Mtr Diras2 Pvr Igfbp3 Cep170b Adamts1 Lancl3 Mettl16 Pak6 Serpinb5 Ncs1 Dusp6 AI593442 Gbp3 Mgat5 Klf6 Sik1 Ptp4a3 Synj2
Apaf1 Dusp3 Eed Srxn1 Ube2ql1 Susd6 Zbtb7b Fndc10 Map3k20 Mrtfb Dusp4 Schip1 Calcr Mfap3l Znrf2 Nrp1 Cdc42bpg Sirpa Fam131a Ptpn14 Ndufaf4 Timm17a Prkcb Cav2 Neurod1
Slco3a1 Cdk17 Vav3 Baiap2 Ier5l Smpdl3b Prokr1 Samd4 Shb Spsb1 Smad3 Ggta1 Camk2b Dgkg Atp1b1 Arhgap29 Peg10 Socs5 Apln Agpat5 Pmaip1 Sema3c Rabggtb Fndc5 Cemip
Cacna1h Pidd1 Zfp365 Layn Cntnap4 Ccbe1 Gpr162 Ccng1 P3h2 Fras1 Spty2d1 Plcl1 Rhoq Piezo1 Dab2ip Kirrel1 Pxn Usp12 Htr2a Sel1l3 Cttnbp2nl Adamts14 Rln1 Clic5 Svop
Lrrk1 H60b Ercc5 Tfrc Tmem200a Amotl1 Dpf3 Rap1a Rab3b Ociad2 Ccn2 Rhoj Pfkp Ptprm Pakap Dglucy Atp10a Rflna Map3k7cl Fzd10 Anxa3 Tm4sf1 Cd151 Tnc Tnfrsf10b

Down-regulated or lower (250):
Abca7, Dcc, Acss1, Actc1, Actl6b, Adam23, Adck2, Adgrl3, Agbl5, Aif1l, Alcam, Aldh1l2, Aldoc, Hap1, Apoe, Aqp4, Arvcf, Asic2, Asrgl1, Atp1b2, Atp2b2, B3gat2, Bbs9, Bcan, Bcl9,
Bicra, Boc, Brinp2, Brsk2, C2cd5, Cacng4, Cacng7, Capn5, Carmil3, Castor2, Ccng2, Cdk19, Celsr2, Chd3, Chd7, Cib2, Cirbp, Cmtm5, Csmd1, Csmd3, Cspg5, Ctnna2, Cttnbp2, Cux2, Cyp4f15,
Ddx17, Dennd11, Dipk1c, Dlg3, Dll1, Dll3, Dnm3, Dop1b, Dpp10, Dpysl5, Draxin, Dscaml1, E130308A19Rik, Edil3, Eeig1, Enah, Enpp2, Epb41, Erbb4, Evi5l, Exd2, Eya1, Fbxo2, Fbxo44, Fchsd2,
Ferry3, Fgf11, Fgfr3, Fgfrl1, Flrt1, Flrt2, Frem2, Fzd9, Gdap1, Gdpd2, Gfra1, Gjc3, Glce, Gpcpd1, Gpr153, Gpr155, Gpr37l1, Gpsm2, Gpt2, Grid2, Grik1, Grik3, Grk5, Gucy1b1, Haghl,
Hr, Igsf11, Igsf9b, Ints6l, Jam3, Jarid2, Kcnd2, Kcnip3, Kcnj10, Kcnmb4, Kif13a, Kit, Klf11, Klf15, Knstrn, Limd1, Lpcat1, Lrfn2, Lrig3, Lrrn1, Lrrtm1, Lrrtm2, Lrrtm4, Lypd1, Mad2l2,
Maml2, Map3k1, Map7d2, Mast1, Meis1, Mfsd6, Mmd, Mmd2, Mmp17, Mmp24, Mtmr7, Mx2, Myo7b, Myt1, Nalcn, Ncald, Ndrg2, Nim1k, Nipal3, Nkain4, Nlgn3, Nol4l, Nova1, Npc1, Nrp2,
Ntrk3, Omg, Pabir2, Pak5, Paqr7, Pcdh15, Pcdhb10, Pcdhb6, Pcgf2, Pclo, Peli2, Phldb1, Pias1, Pik3r1, Pknox2, Plce1, Pld1, Pld2, Plp1, Plpp3, Plxnb1, Plxnb3, Plxnc1, Polr2f, Ppm1e,
Ppp1r12b, Prkcq, Prkcz, Prmt5, Pstpip2, Ptch1, Ptpru, Pygb, Rap1gap, Rassf2, Rcor2, Retreg1, Rims2, Rin2, Rnf144a, Rnf150, Rtn2, Rundc3b, Samd10, Sapcd2, Scfd2, Scg3, Sema7a, Septin3, Serinc5,
Setbp1, Sez6, Sez6l, Sh3d19, Slc1a1, Slc2a13, Slc44a2, Slc7a2, Slitrk3, Smoc1, Sncaip, Snn, Sox5, Sox6, Sox8, Sp4, Spire1, Spire2, Stk10, Stum, Stx1b, Syn2, Tafa4, Tanc2, Tbc1d30,
Tle1, Tmeff2, Tmem255b, Tox, Tox3, Tppp, Trim67, Trub2, Tspan2, Tspan7, Ttyh1, Txndc16, Ubxn10, Ugdh, Ulk2, Unc5c, Unc79, Usp24, Usp54, Vstm2b, Vxn, Ypel1, Zc4h2, Zfp488, Zfp608

Set: Prmt5-Regulates Developmental Myelination GSE94067 1
Study: GSE94067
